Organism: Homo sapiens
Source: Enrichr library RummaGEO DrugPerturbations 2025
Set type: genes differentially expressed after treatment with a drug or compound
Resource: https://rummageo.com/

Up-regulated or higher (613):
AAK1 ABCA7 ABCC2 ACAP3 ADAMDEC1 ADAMTS14 ADAMTS2 ADAMTS7 ADAP1 ADCK5 ADCY4 ADGRL3 ADPGK ADRA2C ADRB2 AGAP4 AGAP6 AGER AGXT AHRR AK1 ALDH1A2 ANKRD13D ANKS1B ANKS3
ANXA2R AOAH AP5B1 AP5Z1 APOC2 ARFGAP1 ARHGAP4 ARHGEF1 ARID5A ARL16 ARL17B ARRDC1 ARRDC5 ARSA ARTN ARX ASCL2 ASPG ASPSCR1 ATG16L2 ATP6V0B AZU1 BACC1 BEST1 BIK
BIRC3 BMF BRICD5 BTG1 BTG2 BTN2A1 C11orf98 C19orf18 C3 C4B_2 CACNA1H CADM4 CADPS CAMTA2 CAPNS2 CARD10 CARD9 CASP1 CAST CATSPER2 CAV2 CAVIN3 CCDC159 CCDC200 CCDC57
CCDC80 CCDC88B CCL1 CCL2 CCL24 CCL4 CCL7 CCNA1 CCNJL CCNL1 CCNL2 CD276 CD63 CD69 CD70 CD86 CDK10 CDK11A CDK3 CDK5RAP3 CDKN2A CDKN2B CDPF1 CEACAM19 CELF4
CELSR1 CEMP1 CENATAC CENPT CEP170B CFAP44 CHD7 CHI3L1 CHIT1 CHKB CHRNA10 CIB1 CIMAP1B CITED4 CLCF1 CLDN11 CLDN23 CLEC12A CLEC12B CLEC18C CLEC4F CNRIP1 COL12A1 COL23A1 COL4A2
COL4A5 COL6A1 COL7A1 COL9A2 COX17 COXFA4L3 CPEB1 CPT1B CRABP2 CRACR2B CRIM1 CRIP2 CRISPLD2 CRYGS CSF1R CSTA CTSH CTSK CXCL8 CXCR4 CXCR5 CYB5R2 CYP4F8 DAW1 DCUN1D2
DCUN1D3 DDIT3 DDX5 DENND6B DLL4 DMXL2 DNAH8 DOCK4 DOK7 DSC3 DTNA DUSP12 DUSP5 E4F1 EBF1 EBI3 ECHDC2 EDN1 EGR2 EHF ELF3 ELL2 ELMO3 EME2 EOMES
F13A1 F3 FA2H FAM107B FAM124A FAM156A FAM187A FAM193B FAM209A FAM209B FAM20C FAM229A FAM50A FAM89B FBXW10B FCGBP FCGR3B FCRL6 FGF10 FGF17 FGF23 FGR FOS FOSB FOXC1
FOXD4L1 FOXL2 FRMD4A FSCN3 G0S2 GABRR2 GADD45B GAS7 GCGR GDF11 GDI1 GGA1 GGT5 GIGYF1 GIMAP4 GLDN GLIS3 GNLY GOLGA8A GPBAR1 GPC4 GPR174 GPR183 GPR68 GPRC5A
GRIPAP1 GRM2 GSDMB H2AC19 H2BC21 H3-3B H3-7 HBEGF HCAR2 HCAR3 HES4 HIC1 HLX HMOX1 HOMER3 HOXA10 HOXA11 HOXA2 HOXA5 HOXB6 HOXB8 HSPBAP1 HTR7 ID2 IDUA
IER3 IFFO1 IFITM10 IGF2R IGSF10 IKBKG IL10 IL13RA1 IL18BP IL18RAP IL19 IL20RB INAVA INHBA INMT IRF2BP2 IRF3 IRF4 IRF7 IRX3 ITGA1 ITGA7 ITGAM ITGB8 ITIH1
ITIH4 IYD JUN KCNAB3 KCNJ6 KCNK7 KCNT1 KDM7A KIF1C KIFC3 KLF2 KLF4 KLF6 KLHL17 KLK4 KLRC1 KLRK1 KNDC1 KRT17 KRT23 KRT3 KRT78 KRT79 KRT80 KRTAP5-2
L1CAM LAIR1 LCNL1 LENG8 LHX2 LIFR LMO3 LMX1B LOC102724428 LPAR2 LPAR4 LPL LPXN LRATD1 LRCH4 LRGUK LRMDA LRRC17 LRRC37A3 LRRC39 LRRC45 LRTM2 LSAMP LTB4R LUC7L
LY6G5B LYG1 LYPD6B LYST LZTR1 LZTS1 MAFA MAN2C1 MAP1LC3A MAPK13 MAPK8IP3 MATCAP1 MCOLN1 MDGA1 MEF2B MEFV MICALL2 MMP14 MMP19 MMP9 MNDA MOB3B MS4A14 MS4A4A MS4A4E
MS4A6A MS4A7 MT1E MT1F MT1X MT2A MTG1 MUC12 MUC5B MVP MXRA7 MYBPC3 MYL6 MYO15B MYZAP NABP1 NAGK NAIP NBPF8 NCAM1 NCF4 NEIL1 NEK3 NETO1 NETO2
NEUROD2 NFATC2IP NFIL3 NFKBIA NFKBID NFKBIZ NHERF4 NHS NKG7 NKX2-3 NKX6-2 NPFF NPIPB11 NPIPB3 NR4A2 NRCAM NRG1 NT5E NTNG2 NXF1 OCSTAMP ONECUT1 OSBPL5 OVGP1 PARP12
PARP6 PARP8 PAXX PBX3 PCDHB14 PDGFA PDZK1 PFDN5 PGGHG PHF1 PHKG2 PHLDA1 PID1 PIKFYVE PILRA PILRB PIWIL4 PLA2G4B PLAUR PLCD4 PLEKHO1 PLK3 PLPPR2 PLXNA3 PLXNB1
PLXNB2 PMFBP1 PNPLA7 PPARG PPARGC1A PPP1R12C PPP1R15A PPP1R1A PPP1R27 PRAG1 PRDM1 PRELP PRKCD PROK2 PRRG3 PSG2 PTCHD4 PTGDS PTGFRN PTPN14 PTPRE PTPRS PWWP3A QSOX1 RAB11FIP1
RAB44 RAPSN RASGRF1 RASGRP3 RASSF4 RBM25 RBM6 RCVRN RDH16 REELD1 RELB REM2 RFX8 RGS1 RHOB RHOJ RHOT2 RHOXF2 RNASE2 RNASEH2A RNASEK RNF166 RNF175 RRAD RUBCNL
S100A10 S100A13 SAP25 SAT2 SATB2 SCAF1 SCG2 SCIMP SCO2 SCRT2 SCUBE1 SEC16B SEC31B SELENOO SEMA3A SEMA3B SERPINE1 SGK1 SGPP2 SHH SHROOM2 SHTN1 SIGLEC6 SIGLEC9 SIRPA
SIRPB1 SIRPB2 SIRT7 SKIL SLAMF1 SLC12A8 SLC12A9 SLC18A1 SLC25A28 SLC25A37 SLC26A11 SLC26A6 SLC30A1 SLC39A11 SLC4A11 SLC7A10 SLIT2 SLX1A SNCAIP SNRNP70 SORCS2 SOX5 SPATA31G1 SPATC1 SPSB3
SPTBN5 SSTR2 ST3GAL6 STK17B STRC SULF2 SULT1A3 SULT1A4 TBC1D8 TBX1 TBX19 TCIRG1 TEPSIN TGM5 THBD TIGAR TIMP1 TIPE3 TLR2 TLR4 TMEM132A TMEM132E TMEM138 TMEM175 TMEM176A
TMEM176B TMEM259 TMEM26 TMEM88 TMIGD3 TMPRSS5 TMSB4X TMTC2 TNFAIP2 TNFAIP3 TNFRSF18 TNFRSF4 TNFSF9 TP53INP2 TPSAB1 TPSG1 TRAF1 TRAPPC14 TREM1 TRIB1 TRIM36 TRIM38 TRPA1 TRPM2 TRPV4
TSC22D3 TTC9B TTLL13 TTLL3 TWIST1 TYROBP U2AF1L4 UBAP1L UCP3 UGT2A3 UGT2B11 ULK1 UNC119 UPK3BL1 USP20 UVSSA VEGFD VMP1 VPS29 WASHC1 WDR97 WHRN WNT7B WT1 YJU2B
ZBTB46 ZBTB48 ZC3H12A ZGPAT ZMIZ2 ZNF316 ZNF333 ZNF503 ZNF513 ZNF692 ZNF700 ZNG1F ZRSR2

Down-regulated or lower (1411):
ZNF829, ARHGEF25, ACOX2, PTPRA, SORL1, DHFR, LIMCH1, PKP2, LAMA4, HLA-DMB, CCNY, TMEM135, MAGED1, SLC38A1, ZNF662, PALS2, CENPF, MMP1, SH3BP4, CPED1, LMNB1, CEP85L, INPP5D, SLC44A2, ROBO3,
PRR5L, PDPK1, DDIT4, RADX, FAM171B, KCNH3, APBB1, PGAP4, SYNC, H2AC4, MARCHF8, TMEM204, ZNF367, STARD4, GAPDH, SCN4A, ARL6IP1, FBF1, EIF3L, CORO2A, DYRK3, SMIM24, APOC1, ALDOC, CEACAM4,
TKT, MEX3B, HLF, PRKCH, ATP6V0E2, PRIM1, PEX6, IFITM1, AGPAT1, PGAM4, SRI, ANKRD65, MSH6, RPL41, FMC1-LUC7L2, GIMAP2, SF3B3, LYNX1, EMILIN1, NUDT21, AADAT, LDHA, SORBS3, EIF4EBP1, ANOS1,
RTL8B, H2BC13, DPYSL2, ARL10, CD52, ZC2HC1A, TM7SF3, RPL30, GCSAM, ANKH, NPM3, DDAH1, PPP1R14A, MPO, MYO5C, SLC39A10, PERCC1, TMEM163, PLCB4, CDCA7, RSPH1, RFC3, RAB39B, LDLRAD2, H2BC9,
SCRN1, TOMM70, AKAP12, FEZF2, PLS1, ESR2, ENDOD1, ERFE, VWDE, SLC2A10, EPB42, CDK2AP1, SERPINB6, GOT2, HLA-DRB5, LRP5, PTGDR2, MPIG6B, IRF6, ARG2, ABCG2, HADHA, PRMT6, RPS15A, OSBPL1A,
ICAM3, SESN1, H3C7, YPEL4, HMGCR, ABLIM1, UNC119B, DSG2, CNOT1, LRP12, EEF2, GAS2L2, KCNJ8, CD109, PRKG1, SLC2A5, CLCN3, ITGA2, P4HA1, DMTN, MCM6, YBX1, NPRL3, PRKDC, AQP10,
PAQR8, C1QTNF4, VCL, FOXJ1, EEF1B2, GNPTAB, ENTREP3, KLF12, EVC2, PKLR, PCK2, SMARCC1, SIL1, ACTL8, ABCF2-H2BK1, MFAP4, NPDC1, CMTM5, PRR36, GMPR, IGFBP7, PEDS1-UBE2V1, MDH2, PLPP7, MMP28,
NHSL3, PFKP, ABO, MZT2B, LGR6, HSPD1, DLGAP5, MYCBP2, KIF18A, SPINT2, SPTB, CYTL1, TGFB1, C1orf167, CFAP97, CEACAM21, CHRDL1, PTPN5, NCOA3, SLC16A1, SLCO4C1, CTF1, ECHDC3, IL27RA, LDHD,
ANKS6, TSPAN2, ZFPM1, CYFIP2, EFNA1, USP22, CDC42EP4, BRI3BP, POM121, MFAP2, CREB3L2, MAP3K21, CYP2U1, ALDH1B1, NKAIN2, SMARCA1, ESAM, CDIP1, NOB1, TGFBRAP1, PLVAP, SYT12, FECH, KEL, FAM169A,
CARD11, CORIN, MYOZ3, ERLN, PABPC4, SGPP1, RHOF, EGLN3, DHCR7, XK, EGLN1, GCSAML, PRR11, TSPYL5, RARRES2, RPL15, EPDR1, IFITM3, CPOX, TFAM, ICAM5, PDZD8, SLC40A1, SLC7A8, HPGDS,
SYT1, NNT, EEF1G, TPGS2, HNRNPUL1, RPS18, F2RL3, IFT70A, CDCA2, CUTA, UROD, PALD1, SYNE1, PHKA1, PDZK1IP1, TBXA2R, PIP5K1B, ABHD14B, SMIM1, PDIA5, BTBD2, GIMAP7, MFNG, SOAT2, NUDT10,
LY6G6F, GATA3, ERAP1, FBL, SIAH3, BEX2, RPS8, LMNB2, CHURC1-FNTB, RAVER2, CYYR1, GALNT14, TRIM14, HPDL, RAB33B, ATP2B4, NCAPH, MZT2A, HLA-DRA, FHL2, KHSRP, PRRT3, MPP7, ATP5MC3, TUBA1B,
STT3A, GP1BB, SREBF2, SHANK3, MAP9, PPT2, NOP53, RORA, PDIA6, SLC9A7, RASL10B, PTPN11, TSLIG3B, BEX5, FASN, PXMP2, CD7, MAN1C1, LZTS3, ARHGAP5, PNMA8A, CLSTN1, PTDSS1, ODAD2, TOMM20,
ADAM22, ALDH1A1, ZC3H12C, LPIN1, ZNF717, MICU3, NRSN2, CD79B, KIF11, IQGAP2, GBE1, ESYT1, PLEKHA8, CXXC4, HMGA2, OR2L13, MRPS27, SLC25A1, APEH, HSD17B14, FAM181B, SLC41A1, DPCD, PSAT1, DNAJC12,
ATP5F1A, CEP112, OAS2, INPP5J, H2BC14, JAKMIP2, PFKM, CD59, PCDHGA12, F2R, RCSD1, ASXL3, LCN10, CRMP1, LTBP4, HBQ1, ABHD2, IGFBP4, RPL13A, ZAP70, TCEA1, ACOT7, UCHL1, THRA, DPEP3,
KLHL3, DIAPH3, CLIP3, ZNF385C, GHDC, AMHR2, SARDH, SEMA3C, MTFP1, TMEM92, LAPTM4B, HBB, ATP8A1, FAM117B, TRIM32, NNAT, C8orf88, POM121C, KCNQ5, FAM53C, WASF1, RAD21, XKR6, PPM1F, BCAS4,
ATP7B, CKAP2, UBE2L6, HLTF, SYT15, TFR2, CELF2, TNS1, RPSA, IPO7, RTN4RL2, DLK1, RASGEF1A, CD302, SEPTIN6, EGFL7, TC2N, NAP1L2, CCNF, NPM1, CBR3, SND1, IKZF2, LARS2, MAP7D2,
STUM, ROBO1, RGS6, SYDE1, TIE1, SOAT1, SPTBN1, BIN1, AMOTL1, TNFRSF21, LRATD2, GYPE, PHGDH, ITPRIPL1, PRSS23, RPL14, APLN, LIPE, APOL3, ANKRD33B, TUB, HTR1F, MYH10, PCYT1B, CALHM6,
STK32B, ANGPT1, TM7SF2, H2AC14, LY6K, SLC25A4, SLC9B2, PRDX4, MAD2L1, PSIP1, PRXL2A, RRP1B, SF3A1, RIPOR3, EFS, GAL3ST3, FBN1, NECTIN1, DCAKD, CEACAM6, PCLO, EPRS1, PRTN3, FLII, LRRC75B,
HSPB6, C10orf105, KIF20A, PACS1, DEK, CCND2, DTX3, SEPTIN9, GP9, MALRD1, APP, ELOVL5, AKT3, ACLY, ALOX15B, SLC19A1, EHD3, ARHGEF17, GANAB, PKIG, S100Z, TOM1L1, H2AZ1, SIAE, FLNB,
BCL6B, PARD3B, PTPN13, SELL, FOXO1, GPSM2, CLEC9A, SMIM10, NIPAL3, CLEC3B, FAM178B, EIF4H, DNTT, NAT10, PFAS, ZNF496, BCR, ZDHHC15, WBP11, RAB11FIP5, LRP6, SQLE, CKS1B, PADI3, PRDX2,
PRR15, HEMGN, ROBO4, CALM3, MZB1, MEF2C, IGFBP6, WDR17, EARS2, TREML2, NRGN, MAGED4, SPARC, HSPG2, PLTP, IFFO2, RBPMS2, SLC35A4, ZNF462, CARMIL1, H2AC11, HLA-DRB1, AGBL5, SERPINB1, MCM3,
IL7, RACGAP1, PM20D2, BBS1, DNAJC6, FAM162A, SLC7A5, H2BC26, PPAN-P2RY11, TRIB3, LXN, ACP6, SELENOP, TRIP13, PPFIA3, KCNA3, EPHX2, STMN3, LSP1, SYNGAP1, FN3K, CD320, PEAR1, DTL, LONP1,
SIGMAR1, MEST, IL9R, MLLT3, PLCXD1, FAM24B, WDR54, MPP2, SDR42E1, ATXN10, MRPL37, MDGA2, VDAC1, ITGA9, MN1, NAA50, SACK1D, MAML3, C1orf226, SPOCK3, SLC12A6, ECI2, HMGCS1, CRISPLD1, MCM7,
CLNS1A, KIF4A, MCM5, SELENON, PLOD2, RHCE, ZBED3, SLPI, CD164, PSRC1, LHFPL2, CKAP2L, STARD9, JUP, C1orf21, PPFIA4, PCDHGB5, MYC, RGMA, HACL2, KLHDC9, NLRP3, CKAP5, PTPRCAP, MAP7,
SMPDL3B, IL17D, CENPE, ACKR3, PHB1, CDKN2AIP, H1-5, CBLL1, IARS1, TTLL12, CDSN, SPINK2, SIMC1, DDB1, USP9Y, SAPCD2, RPL19, IDH2, GNPDA1, LRPPRC, TMSB4Y, CD36, PARP16, TNFRSF8, CYP1A1,
MYCT1, ELAPOR2, S100A9, DBNDD1, GMPS, MBLAC2, SHMT2, CTSW, RPS21, LMAN1, STXBP6, NOA1, HEYL, SLC16A14, CHDH, DNM3, PPT1, PHACTR1, MACIR, ZFY, CDH26, NCR3, NME1-NME2, ZNF205, CCDC175,
DDO, CBX2, RPL7A, PFKFB2, SH3BGRL2, SERPING1, GIPC2, ESD, LOC112694756, KIF15, B4GALT2, PYCR1, NUDT11, F8A2, DHCR24, S1PR4, LOXL1, AFAP1L2, GUCY1B1, FCER1A, FBLN2, KIF2A, BEX3, LY6E, ADCYAP1,
PFKFB4, ZNF385D, HLA-DRB4, YBX2, CDT1, LAG3, RIMBP2, DLAT, IMPDH2, FXYD6-FXYD2, GLYATL1, FAM13A, RNF26, CPNE3, RPL39L, NDC1, PBX1, SREBF1, ELOVL6, SLC2A4, CALN1, TUFM, CAPN14, ITM2C, GPAT3,
TLCD5, LDOC1, HASPIN, SARM1, ITGB3, INCENP, RPL8, CLU, H4C15, VWA5A, GPA33, SCGB1D1, STOM, HSP90AB1, GRAP2, HNRNPA1, RPL18A, IPO4, PGM5, GYPC, RGS10, HBG2, ZMYM3, TAF4B, EIF4B,
TK1, PTP4A3, TSPAN13, IPO5, CPT1A, PROM1, SCD, IL12RB2, STIM1, TMEM268, KHDRBS2, NUP62CL, PRKCQ, OR2C3, RAB6B, ATP1A3, FLT4, UMODL1, ERMP1, DDOST, FKBP10, CCDC8, RPL36A-HNRNPH2, MSRB3, GPC5,
GAMT, PER3, FBXL14, KIF2C, HSD17B12, RPS3, ZIC5, IFI16, SRP72, MRPS2, FAM50B, HLA-DQB2, EPAS1, STX1B, STAP2, CES3, CDC42BPA, LDHB, POGLUT3, FSTL1, PRRC2A, ITGA2B, FOXM1, NAP1L1, RAMP1,
ABCG1, NAP1L3, TPX2, NUCKS1, VSIG2, LCP2, ST6GAL2, GDF10, RRAS2, ZNF772, ACSS1, PEX12, CYP4F22, EPB41L2, PRR33, EIF3F, HLA-DMA, USP51, VAMP5, LOX, LHX6, NUP210, ABCB1, CLDN10, RNF187,
MTX3, GNAI1, GPR21, PCYOX1L, MUSK, DDX3Y, NECAB1, TRIP6, CAVIN2, ZNF395, KIF5A, RACK1, CDCA8, SERPINI1, SLC39A3, LY75-CD302, NPW, SCML2, GIMAP6, SKAP1, BCAT1, RPRD2, SLC44A4, ADCY8, CST7,
LEF1, MPPED2, NR3C2, TMT1A, SOX12, ELOVL7, CHMP4C, TMEM63C, CD248, CAND2, CARMIL2, BSPRY, ADCY6, SLC43A1, ANK1, BACH2, YBX3, FAM111B, MAP4K1, SELENBP1, MAPRE2, TMIGD2, COBLL1, XIRP2, KIF14,
SPOCK2, DIRAS1, GLYAT, GATM, CALB2, OXCT1, CANX, CBX5, PARP1, EIF1AY, AFF3, BIRC5, MORN4, NFIB, PLXND1, MDK, GJC2, LANCL1, IL16, CD200, FOXA3, MPL, OR2W3, PALM2AKAP2, RPS2,
MBNL3, KIF21B, GNG7, PABPC1, STYXL2, PGK1, SLC38A5, NHP2, MECOM, ARL2, HS2ST1, ADGRG3, RPL18, MTURN, TPI1, CD2AP, TNFSF4, KCNH8, GPT2, ASPM, NFATC4, MCM4, SUSD3, RGPD2, PXDN,
WASF3, FZR1, DARS2, SPTA1, SLC22A17, NCAPD2, BUB1, DIPK2A, DIPK1B, APOBEC3C, RMI2, MED12L, SEPTIN11, CTNNAL1, CD79A, CCDC152, PIMREG, PRX, FRMD6, PRKAR1B, PRKD3, PKIA, SOS1, FZD6, TAC4,
MATK, SYDE2, AK7, H1-3, NSUN7, SFXN1, FREM1, KDM5D, RAB43, SLA2, LCN2, ALDH5A1, PLD4, CDH19, NME4, BLVRA, DPYSL4, CD300A, PARVB, PRPF8, FAM171A2, GCHFR, RPLP0, GSG1L, PCCB,
CRACD, TCEAL5, FADS2, ETNK2, SAMD13, H3C13, RCC1L, SMOX, MACROD1, SMAD3, LPAR5, SLC18B1, CIITA, NEURL1B, CRYGD, CNN3, HBD, ZNF229, CDK6, DARS1, USP6NL, HOPX, SESN3, BAALC, PRKAR2B,
JAM2, MAP3K9, EEF1A1, FGD5, PLS3, ABCD3, MTHFD1L, ADGRG6, MTPN, TPTEP2-CSNK1E, HSD17B8, F2RL1, ASB9, GFI1B, DEPDC1, EFCC1, ACY3, TMEM98, CABLES1, PAWR, STC2, LRRC34, ARMCX2, NOTCH2, HOOK2,
SKOR2, SLC39A14, HLA-DOA, EPB41, BCKDHB, RPL29, EVC, TRANK1, UBE2C, ANXA6, SLC16A2, H2AC25, PAK4, PEMT, ADCK2, ADGRG1, OLA1, EVL, TULP2, PTK2, SLC25A6, MTDH, MARVELD1, MKI67, TFRC,
SLC7A1, ABCA3, ZNF608, RAB11FIP4, TRIM6-TRIM34, MYORG, LPCAT3, SPAG16, CKS2, PRKCSH, MANSC1, EML5, PGM1, ELMO1, SNTA1, DHRS3, SEC14L2, EHHADH, CMBL, CDC20, USP2, ZBTB16, CERCAM, PREX2, ADD2,
EPB41L1, MYL4, CAVIN1, THRB, SCML4, NYNRIN, AACS, KCNT2, MRPL10, RPS4Y1, MLC1, LAMC1, SDK2, HMMR, ARHGEF5, RAD23B, THNSL1, FAM133A, ZDHHC2, AGAP2, FOXRED2, ALDH7A1, UTY, PROSER2, DVL2,
OSBP2, MAGED4B, ARHGAP6, TCAF1, RPS29, INTS5, PM20D1, KIFC1, PRSS21, MAGT1, PIGT, PIP4K2A, PAICS, TMEM229B, DNAAF5, LOC102724560, AHSP, DHDDS, FOXO3, MICOS10-NBL1, JAM3, DEPTOR, CD74, PLSCR4, PEBP1,
AVPR1B, PLXNC1, YWHAQ, TPM1, TRIM58, ITGA6, ARMCX1, FUZ, FDFT1, KIT, AARS1, ENPP5, PLCH1, CLCF1, PRPS2, AURKA, CCNB2, ASAH2B, CD38, SLC25A5, LMBR1, PTPRF, CA1, SALL2, PRTFDC1,
CTDSPL, PGRMC1, RPL10A, SYNGR1, GNG2, CTHRC1, HLA-DRB3, CMTM8, FAM184A, SRCAP, MPP3, ATP6V1G2, GPR146, ALDH18A1, FAT4, KLF1, ZNF391, UBXN10, ANP32B, EID1, AKR7A2, UNG, AHCY, RGL4, LBR,
HADH, ERG28, TMEM121, ADRA2A, CHRM3, ALKAL2, TMEM38B, TOP2A, PECR, HDLBP, CCDC171, PCSK9, STAC, SLC8A3, PECAM1, GJA4, ZDBF2, GALNT2, MYEF2, CGREF1, SLC25A23, CA9, MAN1A1, MTHFD1, RFX7,
UBB, TMEM97, SETBP1, HMGA1, CCNG1, HOMER2, BCKDHA, EHD2, CD34, NLE1, NIPSNAP1, GMPR2, SLC18A2, TJP2, RPL27, ERG, ACACA, KBTBD7, CNTN3, FGFBP3, RPAP1, SLC1A5, KLRG1, ZC3H4, DHRS13,
HNRNPC, ALOX12B, DNMT3B, MMRN1, C1QBP, LSR, TNFSF8, BEND4, PRKG2, TAFA2, CAPN11, FAM124B, LNX1, GLI2, UBASH3A, CEP15, LRBA, ZNF777, SNED1, TESMIN, KIRREL1, SPRED1, PACSIN1, EIF3C, BEND7,
TTC9, CNNM1, CTTNBP2, PEG3, PLA2G3, KIF21A, CCNA2, MAGEF1, RPS5, LRP11, AK4, EDARADD, RPL4, PRMT2IP, CASKIN2, AP2B1, NIPSNAP3A, TMEM109, GPX7, ZNF835, TEX15, SLC25A15, CAMLG, REPS2, DMAC1,
ARHGEF12, FSD1, LRIF1, PRSS2, KCNA6, ATP8B2, RUMY2, RBPMS, SERBP1, ATP13A2, CPVL, MACROH2A1, MTHFD2, TMEM64, LRFN3, NRIP1, OLFML2A, RAD50, SVOPL, SLC2A1, IRAG1, GGTA1, CRHBP, MOGAT3, EFNA3,
STON2, FGF16, H2BC17, F8A3, GATA1, DOCK11, SACK1A, TUBB4A, C9orf40, GUCY1A1, MYO1D, DEPDC1B, AIF1L, NEURL1, TRPC1, SERPINE2, SLC7A3, ADGRL1, TAL1, PROB1, PRC1, BANK1, MINPP1, TSC22D1, GALNT12,
TP53I11, HPGD, HS6ST1, PTPRM, CFH, B4GALT6, AMOT, TRIB2, CRTAP, ETV1, RAVER1, DCAF7, CCDC181, BNIP3L, C19orf38, ITGB4, ALDH6A1, ERGIC1, CYP51A1, VWA2, DRC11, TMEM101, KCNH2, NEK2, TMX1,
HLA-DPA1, THEM6, L3MBTL4, SLC2A14, RPL3, RRM1, B4GALNT4, EFHC2, RAB38, EPX, BTN3A3, LRRC61, ADAM21, AKAP7, ZNF595, TET1, FRMD4B, CORO1C, ASB13, PLK1, FERMT1, SIDT1, CYP2J2, CNRIP1, LRCH2,
SDHA, SV2A, SH3GL3, ICAM4, TIMP3, NEFH, CCNB1, STARD8, H2BC4, TXNDC16, NFIA, SYPL1, ATP10A, TRH, DDN, BNIP3, SLAIN1, GRIK5, TTK, CENPVL3, CLCN4, FKBP4, CRYM, ACOT2, NFATC2,
ATP5MF-PTCD1, TRAP1, SACK1F, ALPP, ABCC4, PADI2, RNF144A, CHD6, ENO1, SPRY1, DOK4

Gene list: GSE68925 1 V 0 FASUDIL HUMAN
Study: GSE68925
